CRCGN016_MCF10A.TP53.M_24H:O12
Homo sapiens, Harmonizome dataset Carcinogenome Chemical Perturbation Carcinogenicity Signatures

estrone 11.35 um perturbation at 24 h in MCF10A.TP53.M (Carcinogenome)

Set type: small molecule perturbation
Association: gene-small molecule perturbation associations by differential expression of gene following small molecule perturbation
Measurement: gene expression by L1000 assay

Increased expression (18):
- NOTCH1 (notch receptor 1)
- RAB21 (RAB21, member RAS oncogene family)
- HLA-DRA (major histocompatibility complex, class II, DR alpha)
- PLS1 (plastin 1)
- PSMD10 (proteasome 26S subunit, non-ATPase 10)
- GNA15 (G protein subunit alpha 15)
- TIMM22 (translocase of inner mitochondrial membrane 22)
- SMNDC1 (survival motor neuron domain containing 1)
- ITGB2 (integrin subunit beta 2)
- CADM1 (cell adhesion molecule 1)
- CGRRF1 (cell growth regulator with ring finger domain 1)
- LYRM1 (LYR motif containing 1)
- RBM15B (RNA binding motif protein 15B)
- CETN3 (centrin 3)
- CHN1 (chimerin 1)
- GUCY1B1 (guanylate cyclase 1 soluble subunit beta 1)
- MKNK1 (MAPK interacting serine/threonine kinase 1)
- CHODL (chondrolectin)

Decreased expression (30):
NT5DC2 HMG20B KRT14 VDAC1 C2CD5 PCNA SGK1 BLCAP MT1X PLOD3 VPS37B MVP MTERF3 NSFL1C TKT PPP2R5E DDRGK1 TNIP1 ANXA2 ETFB IDH3B ATP6V0B POLR2I TM9SF3 CDK2AP2
MGAT4B PANK2 PYGB LRP10 STK25
